Set: BRD-K99502566_-666_A375_6.0_h_10.0_um
Species: Homo sapiens
Database: Harmonizome dataset LINCS L1000 CMAP Signatures of Differentially Expressed Genes for Small Molecules
Set type: small molecule perturbation
Association: gene-small molecule associations by differential expression of gene following small molecule perturbation
Measurement: gene expression by L1000 assay

Increased expression (34):
1060P11.3, ADM, AMIGO2, AOPEP, CDC42, CEMIP, CHIC2, CPS1, CXCL8, DDIT4, DDR1, DSP, EIF2S3, GSTM3, HOXC6, IER3, IFI6, IL1B, ISG15, LTBP3, MAP7, MMP1, MT1M, PLAC8, RAB25,
RAMP1, RHOB, S100A4, S100B, SEL1L3, SMAD3, TCF7, TPD52L1, YWHAE

Decreased expression (14):
ADH1B, ASS1, CCND2, CFB, CLU, COL4A5, CXCL9, LTF, MUC16, NPL, PPP2R5A, RRS1, SFRP1, SLPI
